Organism: Homo sapiens
Source: Harmonizome dataset LINCS L1000 CMAP Signatures of Differentially Expressed Genes for Small Molecules
Set type: small molecule perturbation
Association: gene-small molecule associations by differential expression of gene following small molecule perturbation
Measurement: gene expression by L1000 assay

Increased expression (23):
UPK1B, MMP7, CYP1B1, SOX4, IGKC, KYNU, DAPK1, CCNA1, HMGCS2, FHL1, CYBA, ID4, KMO, FABP5, 1060P11.3, SRC, TGFBI, S100A8, RPS4Y1, GDPD5, SH3YL1, AKR1C3, IFITM1

Decreased expression (31):
ALB, ANPEP, ANXA3, APBB2, CD24, COL13A1, EPB41L3, EVL, FDFT1, FHL2, GREB1, HLA-DQB1, HOMER2, LRIG1, MME, MSLN, MYBL1, NAT1, PDGFC, PDZK1, PODXL, PRKAR2B, REG1A, RGS1, SCD,
SERPINA5, SERPINI1, SLC4A4, SNX10, TPD52, TUBB2A

Gene list: BRD-K39187410_-666_MCF7_24.0_h_10.0_um
